# ATP5F1C

Organism: Homo sapiens
Source: Harmonizome dataset LINCS L1000 CMAP CRISPR Knockout Consensus Signatures
Set type: gene perturbation
Association: gene-gene associations by differential expression of gene A following perturbation of gene B
Measurement: gene expression by L1000 assay

ATP synthase F1 subunit gamma (NCBI Entrez Gene Database, 509)

Increased expression (250):
SLC7A5, ASNS, PHGDH, ADO, CHAC1, LCN2, CBS, DSP, S100P, TIMM22, CYBA, YARS1, ARHGEF10, RPS4Y1, PDGFA, SRGN, BPGM, KLRK1, DDIT4, CYP1B1, IPO13, ZIC1, XPO7, ACAN, MUC5B,
SFTPB, CXCL2, PENK, GARS1, VEGFA, FOXD1, CCL5, POLR2I, CTPS1, SLC1A5, MT1X, SLC4A4, PSAT1, SCRG1, VLDLR, NKG7, COL9A3, HGD, GABRP, SLPI, EPS8, CTSH, SHMT2, CPS1, EYA2,
MMP7, DNM1L, CRLF1, SNHG32, IFRD1, TRAPPC6A, XYLT1, TPD52L1, PFKP, MT1F, TARP, GRB10, CD79A, PYCR1, RBM34, CLIP2, IER5, PHLDA2, CTH, CTSW, HMG20B, NOTCH1, ATF4, GSTT1, GPER1,
TRIAP1, MET, SLC2A1, TRAPPC3, SLCO1B3, GPX1, PFKL, NIT2, CD8A, BPIFA1, GNLY, WDR41, PAMR1, LPCAT1, SLC7A1, CSRP1, ZMAT3, CLIC3, PRDX1, S100A11, PCK2, GMDS, ZC3H12A, XBP1, PTK2B,
PDHX, FXYD2, MT2A, XPOT, PPIC, CEMIP, MT1H, HERPUD1, CLPX, FGG, SLC7A11, TRIP6, FKBP11, WARS1, TNFRSF10B, MME, FHIP2B, TRAF4, ILRUN, MTHFD2, SOX10, TGFBI, BLVRB, CYP24A1, LHPP,
REG1A, FAM30A, GDF15, CSK, PDZK1IP1, ANXA6, BBOX1, SCG5, FTH1, STC2, DDIT3, CCDC59, NDUFS8, CDYL, COLGALT2, HMOX1, PLOD2, PPIE, ITM2A, SMOX, TESC, RARRES1, SARS1, CUEDC2, CD3D,
COL9A2, POU2AF1, INPP5B, MAST4, TCTN1, MAST2, GNL2, PXN, LRP4, AARS1, CCNB1IP1, SFTPA2, SERPINI1, CREG1, EIF2B3, EIF4EBP1, TBC1D9B, CAPN6, MT1HL1, FGGY, ABCA2, TARS1, FBN2, YRDC, TMEM147,
MZB1, ZCCHC8, TENT5C, MARS1, PPM1H, LGALS1, VGLL4, CAST, NARS1, ANKRD11, SLC3A2, TBCB, NMB, TNFRSF21, ZNRD2, ZMIZ2, KCNJ15, PRRG1, INSL3, ADAP1, ELF3, MIOS, GSTP1, MRPL11, TES,
TMEM161A, HAPLN1, HBD, PARP6, SNRPF, PTHLH, STX1A, PTGDS, GLYAT, DDX49, JMJD1C, VNN1, H2BC12, NAV3, TTC38, LARP6, PLAUR, FGF1, KLK2, KRR1, ATP11B, BDKRB1, CXCL3, EPHB2, PITPNC1,
SLC14A1, CTSD, MKRN2, CAPG, TGM2, PRL, SMAD7, PXMP2, NISCH, CD19, HSD17B4, STAT4, NDUFA3, COL2A1, EIF1AY, CP, MACROD1, HAS1, TWF2, RGS10, FECH, GPR137B, SLC16A4, RHOD, UST

Decreased expression (248):
DPYSL3 CADM1 FABP4 EIF5A ASPN HPGD SPARCL1 CAV1 CCNA2 SELENOP ADIRF TADA2A GIMAP6 GAPDH CD93 CNN3 RBM3 PMP22 GNA11 IL13RA2 ARHGAP29 SLC26A3 MANSC1 SORL1 CLIC5
RRM2 PEG10 MARCKS MMP1 CASP2 CLU DHCR24 GALNT6 TCEAL9 PRDX2 TPD52 PTGIS PALMD SORBS1 TUBA1A TCF4 KIF5C RAPGEF5 HYOU1 SPON1 ADH1B GIMAP4 LUM ANOS1 COL15A1
EPB41L4B CYP4B1 EGLN3 COLEC12 ACTB DUSP11 EMP1 COL10A1 LGALS13 SLC2A5 ZBTB16 MEN1 EIF4G1 PDE4B CFD COL11A1 PRKAR2B VWF SRSF1 CD40 CILP ISL1 F2RL1 CLEC2B SCD
TAGLN FABP1 AZGP1 TSPAN7 GALC EXOC5 SCNN1A DHCR7 SHC1 MAB21L2 SLC22A4 LAMA4 CHEK1 TMSB15A EFNB2 ERBB4 CPE CYB5R2 CXCL10 IGFBP5 APLP2 FABP5 PCK1 PLN SNX7
GNG11 AEBP1 MEIS2 CXADR CD200 PRR15L QDPR PCBP1 INSR DOCK4 ZFPM2 CCN2 AKR1C3 COX7B YWHAH GJA1 KRT19 UBR7 ADAM10 KCNJ2 KRT23 LY75 CHKB CCNF SLC26A2
MTUS1 FZD6 PAFAH1B1 BMP4 FOXN3 CDH5 PIP DUSP6 YWHAE APOB MAGEA11 RUBCNL CAMK2N1 RIN2 AXL ACKR3 FKBP5 NLRP2 ERH PBX1 MERTK GAS1 MMP11 CPA3 SELL
RTN1 BHLHE41 SI GOLM1 CA4 EDNRA FAR2 C1orf115 ARID4A HOXA5 ACTA2 CD36 SMARCC2 HEPH IL18 FZD5 CIAO3 RGCC NDFIP1 SYNPO TBL1XR1 GPA33 CST3 GNS SERPINB9
GSTA1 TAF9B SPARC DKK3 PTH2R TMEM164 PDP1 MAN1A1 CXCL14 LHFPL6 RNASE1 NMU ASPH CS SFRP1 TIMP3 VPS28 CYP2B6 PCLO HEY1 SQLE CHN1 CANX CTSK CAB39
MFAP4 APOBEC3B ITGA6 MOB4 P2RY13 CD163 NFIB AREG CXCL11 HOXC6 MYB YWHAZ H1-0 AOC3 CGRRF1 MXRA5 PCDH17 CCL2 MECOM GCG CTSC FABP6 LMNB1 ST6GALNAC5 ADIPOQ
PTMA SEPTIN10 NSG1 BUB1 THBS1 MYH11 SHTN1 GDE1 DNAJA3 SRP9 RPS6KA5 IFI44 EIF2S3 GUCY2C TRIM14 ERAP1 CDH1 DHRS2 HNRNPM TMEM204 SOX11 CCN3 THBD

Link: https://ncbi.nlm.nih.gov/gene/509
